Gene set: CPC014 VCAP 24H-s1527-10.0
Species: Homo sapiens
Database: Enrichr library LINCS L1000 Chem Pert
Set type: genes differentially expressed after treatment with a drug or compound
Resource: https://clue.io/

Up-regulated or higher (25):
CDHR1 ABCE1 ANK1 ASAP3 NOTCH1 ARL2BP TM2D3 CEP72 GJD2 ADH5 CXXC1 ITGB5 XK ATAD2 CIC OXCT1 PSME2 SPINK2 CLEC4A POU3F2 FAM149B1 ALOX5AP IGHM CHIC2 COCH

Down-regulated or lower (9):
CAPNS1, CCKBR, CNOT4, HNRNPL, IFNA2, PRKACA, TARBP1, TNFRSF21, ZWINT
